# Mouse Microglial Cell Markers PMID30811995

Organism: Homo sapiens
Source: Enrichr library HDSigDB Human 2021
Set type: gene signatures collected for Huntington's disease research
Resource: https://www.hdinhd.org/

Genes (685):
TRIM34, PTGS1, CSF2RB, MAG, COBLL1, ADAM33, ALOX5AP, PROX1, FCGR2A, FHOD3, GNS, NRIP3, WDFY2, ERMN, TRIM36, PIP5K1C, RPS6KA1, NECAP2, L3MBTL1, EDEM1, NEFM, ADAP2, SERPINF1, EPSTI1, GRN,
PRICKLE3, B2M, VAMP1, SMOC2, PTPRC, TNS3, SPI1, MTA3, TMEM144, SLFN11, ENTPD1, STARD8, PLXDC2, LGALS9, DISP3, SMYD1, NAIP, TMEM119, ARHGAP30, SYTL2, HTR1A, CSMD2, PLEKHO1, SWAP70, NFKBIE,
MLPH, CHDH, KIAA0513, SPARC, LITAF, DNM2, DRC5, TLR9, JPX, SELPLG, TTLL5, UCP2, MROH1, BOC, SPIDR, MOB3A, PPP1R12B, HEXB, ARHGEF11, RALB, MYH3, SPNS2, SNORC, SSPN, SIPA1,
MLXIPL, CCDC136, NFE2L3, PRKCD, PXN, LCP2, TMEM196, ATG4A, GPR183, CABP1, EMX1, TIFAB, MIR186, IL7R, OPALIN, SLA, FERMT3, DNAJB2, RPRM, BCAS1, FAM114A1, R3HDM4, NLRP1, LAIR2, GNB1,
CTSD, IQCH, SFT2D1, WWOX, RASGRP3, IGFN1, LY6E, ERBB3, AIFM3, ATP8B1, PTPN3, SCRT1, FAAH, UBA7, PLCG2, ZNF536, KIF21B, DOCK8, C5AR1, PAQR8, LMTK1, PLXNB2, SLC16A6, CYP27A1, TLN1,
LHFPL2, PACS2, CDH20, S1PR5, NFATC2, SULF2, STOX1, ANXA3, VAV2, PLAU, STARD13, GNAS, NPL, HPS3, RECQL5, CAPN3, ELF4, NSMF, IGF2BP2, P2RY6, IL6ST, GRM8, CD180, HCLS1, WNT9A,
TNFAIP6, TMEM106A, VSIG10L, AMZ1, PVT1, C5AR2, ANKRD16, F11R, SYNJ2, SP110, ITGB5, CCND1, KIAA1614, PSMB10, HEATR5A, SATB1, OLFM1, KDM4E, LDLRAD4, IL10RA, LYZ, GRM2, INSC, MAFB, PCNT,
VILL, IGSF1, SSH2, TNFRSF1B, BHLHE22, ENPP2, FRMD4A, CNTN2, TRABD2B, TGFBR1, KCNG4, INPP5D, OTUD7A, CDK16, FAM81A, FRMD4B, CD86, BEND6, TRAF3, PCBP4, NAT8, WNT2B, PDE3B, RENBP, XAF1,
ZNF496, TRPV2, MSN, ZNF608, HAVCR2, SLC4A10, MYO5C, TMEM125, UNC93B1, ADGRE1, SLC9A8, PIDD1, HPGDS, TMEM141, FES, UGT8, ANGPTL1, NELFB, RHOG, OLFML3, PPP1R18, EDIL3, HK2, CTSH, SLC29A3,
RTKN2, ELFN1, HS3ST4, DTX4, KCNMB4, TNFRSF1A, ITGA10, HFE, ROBO3, ABCA7, ABCA9, CD84, MYO6, GBGT1, RUNX1, HADH, GOLGA7B, CYSLTR1, LGMN, SAMSN1, FGF5, PNKP, HPGD, P2RY12, ANO4,
TMEM151B, SH2B2, SDK1, B4GALT1, FRRS1, ZNF274, QTMAN, TTC9B, STX17, ADCY6, GFM2, ABCA8, STING1, TRPM2, VAV1, PPFIBP2, TMEM278, BMP1, RNF152, NAV3, GPR26, DCLRE1C, CCDC127, SCD, COL6A3,
NAV2, ZYX, PLD1, MS4A6A, ADCY1, FLI1, MFN1, RBM47, IRF8, CFH, SLC4A2, ELOVL7, LGALS3BP, STX1A, SEL1L3, IFNGR1, OSBPL7, MTHFD2L, LRFN1, PDLIM1, ZNF124, PRR5L, MOG, CD53, FAM53B,
KIAA1958, ADGRB1, CD34, WASF2, SLFN13, COL24A1, COL27A1, FCGR1A, SERINC3, LAPTM5, C3AR1, DIP2A, TMEM108, CHRNA4, PLXNB3, CDH24, TTBK2, DOCK5, ABCC3, PHKA2, MAU2, TMEM63A, CYBA, WIPF1, NAT8B,
LAT2, IL21R, GRIK4, MAF, TMEM229A, ARRB2, SRCIN1, RNF157, LAIR1, S100A10, TBXAS1, TREM2, RRP36, OBSL1, CLIC4, YAP1, PTGDS, PHLDB1, RELL1, KCNH7, PIK3AP1, GNA12, TCIRG1, CAMKK1, F2RL2,
FXYD7, PYCARD, ITGAM, TENT5C, C1QA, BCHE, TATDN3, DACT3, NBAS, WDFY4, CTSF, MTCL2, LTC4S, LGALS9B, NCF1, PARVG, TIPE2, SHISA4, RHOBTB1, CD274, KLK6, NDRG2, CNTRL, GPR34, VANGL2,
LCP1, DNAH7, ARHGEF25, DAGLB, KCNQ4, CAMK2N2, KDM4D, FLVCR1, KCNK3, ZNF169, PTPN21, EFHD2, NCF1C, HIPK2, PLCL1, TRPV3, EPOP, LSM11, TSHZ3, LRRFIP1, SASH3, AKT1, CSF1R, SPTBN2, ADAMTS4,
MIGA2, KNDC1, CDK18, PROS1, C1QB, LGALS9C, APBB1IP, RIMBP3B, ABI3, TSPAN5, SBF1, AGBL4, PTPN6, KDM4F, RAI14, BMP2K, STAB1, KIF5A, VPS52, DSCAML1, ARHGAP45, FBXW12, CORO6, CTSC, NCF2,
TERB1, LPAR1, CERS2, FGD2, ARHGAP22, SRGAP2, DNASE2, TBCD, KIF13B, SCUBE1, C1QC, TRIM21, GRK2, SLC11A1, LPCAT2, RRBP1, CAMK1, IMPG2, ITGA6, SLC25A19, BIN2, AKNA, NCF1B, EPB41L2, ITGB4,
ADAMTS10, CYFIP1, UNC13B, GRIN2D, SLC16A10, CSF3R, GPLD1, FEZ2, GFAP, ST18, SDK2, ACSS2, GSDMD, ARHGEF1, MAP4K4, CALHM2, RAB39A, ZNF35, STAC2, BID, PROX2, LPCAT3, KCNAB3, ELAVL4, PLP1,
PLEKHO2, SH3D19, GCNT1, SPECC1, PLCB4, ASPNAT, CNP, NTN5, CPOX, DOCK2, BIN1, NFATC1, VWA5A, ICAM1, ITGB2, PARP14, AVPR1A, SASS6, ZBTB16, CMKLR1, FYB1, IL6R, EIF4G3, RASA4, GCA,
VASH2, TMBIM1, TMEM163, PCDH9, SRRM4, STX2, CXXC5, VSIR, NR2F1, CD37, EVI2A, PMP22, GARNL3, CPNE9, CEP97, GGT7, FCGR1BP, CLIC1, MAN2B2, LINGO1, IKZF1, GOLM1, IL17RA, STARD9, HMBOX1,
NAB1, MYO9B, ARHGEF6, NDE1, KIAA1217, ETV6, ARHGAP25, MYO1F, SIGLEC14, CD300C, IPCEF1, OLFML2B, FCGR2C, DUSP15, LAG3, MAP3K9, TBC1D22A, EBF3, P2RY13, BMF, GNGT2, SIGLEC6, ALOX5, LYN, TGFBR2,
RIMBP3C, RPLP1, SLC36A1, PON2, PTAFR, KIF1C, NFIA, GNA15, NCKAP1L, RASAL3, MAP3K21, GPN2, SLC60A1, SLC4A8, RASSF2, P2RX4, PIK3CG, CYTH4, RNF122, SLC35E3, EBF1, ADAP1, DENND1C, ADAM15, ZCWPW2,
RINL, SYNM, SUSD3, TSPAN2, PTGIS, LY86, BLNK, TOM1L2, PIK3CD, VSIG2, MYLIP, IL17RB, CTHRC1, GALK1, PALD1, CHD5, FCGR2B, ZBTB7B, RPPH1, NRROS, CD33, CCR1, ARHGEF26, ITPRIPL1, TICAM2,
ANG, PIGZ, ASTN2, RIMS3, RHOH, IRGM, TMEM151A, IGHM, ALOX12B, CEP170B, RPS2, RAB3IL1, RNASE4, CDK14, CATSPERZ, CTTNBP2NL, RIMS1, RASA4B, MICALL1, TLR7, SALL1, DGKZ, TYROBP, ZNF136, ZNF670,
STK11IP, MAL, MUC3A, TLE3, MPEG1, DLGAP1, ANK1, OPTN, RNF13, SIGLEC5, LSP1, CTSS, BIN3, TRIB1, ZDHHC8, GPR84, NR2F2, SLC38A6, KIAA0930, QDPR, KCNJ9, MAP4K2, SNHG11, MYL4, ARHGEF10,
LRCH1, HERC6, XIRP2, LYPD6B, SLCO2B1, ADCY7, RYR2, MUC3B, ARHGEF10L, SLC37A2, CASP8, HCK, XYLT1, RIMBP3, PLD4, FANCC, ANLN, CD68, PEX5L, PLEKHM2, TUBB4A, SERTM1, IL16, RASSF4, ST3GAL6,
CERCAM, MS4A6E, KANK3, GANC, ITPKB, ACOX3, PLEKHG3, SHISAL1, CTBP2, ADNP

Study: PMID:30811995
